BRD-K87909389_alvocidib_MCF7_24_h_0.04_um
Homo sapiens, Harmonizome dataset LINCS L1000 CMAP Signatures of Differentially Expressed Genes for Small Molecules

Set type: small molecule perturbation
Association: gene-small molecule associations by differential expression of gene following small molecule perturbation
Measurement: gene expression by L1000 assay

Increased expression (48):
1060P11.3, ACTG2, ARHGAP29, BTG2, CCND2, CD44, CD52, CD74, COL4A5, CTSS, DHRS2, EIF5A, FOLR1, FOSL1, GGT1, GPX3, HLA-DQA1, HMOX1, HOPX, IFRD2, KCNJ16, KRT7, LIMCH1, ME1, MT1E,
MT1F, NMU, NR3C1, NUPR1, OPHN1, PAX8, PDE8B, PEG3, PTN, PVALB, REG1A, RNF128, SESN1, SFRP1, SPATA20, SRSF11, TBX3, TNFAIP2, TSPAN1, WT1, XIST, ZMAT3, ZNF91

Decreased expression (31):
ANP32E, BEX3, CDC25A, CENPN, CENPU, CNOT7, ENPP2, FGFR2, GINS2, HPGD, HSPA2, IFIT1, IGKV1-5, JCHAIN, KRT23, LAPTM4B, MUC5B, MX1, MYB, NPTX2, NPY1R, ORM1, PCM1, RRM1, SCGB1D2,
SPOCK1, STMN1, TMPO, TSPAN13, TUBA1A, UBE2C
